CRCGN015_MCF10A.TP53.M_24H:K03
Homo sapiens, Harmonizome dataset Carcinogenome Chemical Perturbation Carcinogenicity Signatures

2,4-dichlorophenol 11.03 um perturbation at 24 h in MCF10A.TP53.M (Carcinogenome)

Set type: small molecule perturbation
Association: gene-small molecule perturbation associations by differential expression of gene following small molecule perturbation
Measurement: gene expression by L1000 assay

Increased expression (13):
MAP7, NFATC3, CASP2, AMDHD2, CCDC92, ESRP2, COMP, HBB, CNRIP1, SMIM40, CCL2, CHN1, FBXL12

Decreased expression (14):
- CCDC86 (coiled-coil domain containing 86)
- RNF167 (ring finger protein 167)
- COTL1 (coactosin like F-actin binding protein 1)
- OXA1L (OXA1L mitochondrial inner membrane insertase)
- SLC25A46 (solute carrier family 25 member 46)
- HAT1 (histone acetyltransferase 1)
- GNAS (GNAS complex locus)
- SORBS3 (sorbin and SH3 domain containing 3)
- STK25 (serine/threonine kinase 25)
- PRRG1 (proline rich and Gla domain 1)
- SGK1 (serum/glucocorticoid regulated kinase 1)
- THAP11 (THAP domain containing 11)
- GPR52 (G protein-coupled receptor 52)
- MADCAM1 (mucosal vascular addressin cell adhesion molecule 1)
